# Studies Bdf-1253 Clear 786-O GSE109870 1

Organism: Homo sapiens
Source: Enrichr library RNAseq Automatic GEO Signatures Human
Set type: genes differentially expressed between conditions of a GEO RNA-seq study

Up-regulated or higher (250):
DUSP5, GDF15, PPP1R15A, MXD1, FRMD6, ADAMTS5, SESN2, PPM1D, DDB2, CDC42EP3, TFEC, SAMD9L, IFI6, NABP1, XAF1, CST7, NFKBIE, SUGCT, IL6, APOL3, PARP10, PSAT1, KRT10-AS1, PHLDA1, ABCA12,
BP-21264C1.1, ZFP30, ISG20, ARHGEF37, PPARGC1A, KLHL24, PTPRM, PODXL, ITGB2, JPH2, NR1D1, RCAN1, HBEGF, PREPL, ETV4, AC010970.2, MYH16, CD5L, FLG, ABL2, SNX18P3, EPSTI1, SHISA5, TRIB3, EMP1,
ICAM2, TNFRSF21, RPL13AP20, CYFIP2, LTF, IFI44L, SAT1, CLEC2D, CLDN1, PABPC1L, AOX1, TRIM55, PALM2AKAP2, SEMA3C, CHAC1, CD44, PPP1R14C, SLC7A11, TUBE1, OGT, SPRY4, CDKN1A, RP11-325O24.5, FDXR, IFI35,
ELL2, FRMD3, AEN, DUSP6, ZBTB21, TP53INP1, ATP8B1, PLSCR1, ABLIM3, CTH, TRIAP1, SPX, INHBA, TMEM158, MAP3K9, CDCP1, TNFAIP3, OAS1, ODC1, FYCO1, OSBPL3, IFRD1, NECTIN4, SHISA9, PLAU,
SIGLEC15, BTG2, CREBRF, ANKRD1, KIF26B, BX004987.1, TRIM25, PLD6, RP11-55J15.2, OAS2, HYCC1, DBNDD2, RP11-465B22.3, ANAPC13, TRIM22, KDM7A, MTHFD2, VEGFA, OTUB2, FOXQ1, SNAI2, FRMD4A, MDM2, TFRC, RP11-467J12.4,
CFAP251, NDRG1, SESN1, SHISA2, H2AC6, MARCHF3, HK2, DLC1, CMKLR2, SLAMF7, FAS, MX2, ZP3RP, TRIM9, AHR, CEBPG, SNTB1, NUAK2, TXNRD2, ANGPTL4, IFIH1, TXNIP, RRM2B, STOM, GOLT1A,
INPP5D, ISG15, RND3, CXCL8, SMIM29, UPP1, ZNF699, PSMB9, MKNK2, PHLDA3, PLK3, TGFA, PRKY, OR7E19P, USP18, SLC2A3, ACAD11, SPINK1, F3, EDA2R, USP36, LRATD2, GADD45A, ANKRD20A5P, PPP1R3B,
DOCK9, CMBL, VIP, SLC3A2, TM4SF19, MOK, MARCHF4, AARS1, OSGIN1, ORAI3, EPG5, NUPR1, SQSTM1, TP53I3, ASNS, EPAS1, ARHGEF2, AHNAK2, STPG1, STC2, ZNF420, IRF1, SNHG32, SLC22A15, NCF2,
TAP1, SERPINE1, ZBTB43, ASTN2, KHDRBS3, TIPARP, ANK2, MTRNR2L1, ANO2, IFI27, FUCA1, KRT17, PRKCE, CPA4, NEURL3, CHD2, SPATA18, MANBA, CYP1A1, SP110, ITGA2, DDIT3, ANKRD13C-DT, TRAF1, RNF19B,
PTX3, GEM, CD274, APOBEC3H, VPS13C, PLIN2, PDCD1LG2, RPL23AP7, ZMAT3, FOLR3, ENC1, PNMA2, PAN2, KLHDC7A, MAMDC2, ATF3, MAOA, RPL12P14, SH2D5, SERTAD1, RRAGC, HDAC9, DHRS2, IRF7, GNPDA1

Down-regulated or lower (250):
ACTB, ADGRA3, AGFG2, AHSA1, ALDH18A1, ALDH1A1, ALG14, ALYREF, AMACR, ANLN, ANP32E, ARHGAP11A, ARHGAP45, ARL14EPL, ASPM, AURKA, B4GALNT1, BIRC5, BIVM-ERCC5, BMF, BORA, BRINP1, BUB1, BUB1B, BZW1P2,
C11orf86, C1QL1, C1QL4, C2CD4C, CA2, CARHSP1, CAVIN3, CCL2, CCNA2, CCNB1, CCNB2, CCNF, CD24, CDC20, CDC25C, CDCA3, CDCA8, CDH16, CDH6, CDKN2C, CENPF, CEP55, CFI, CFL1, CHD4,
CHPF2, CKAP4, CLDN2, CNPY4, CTB-50L17.10, DEPDC1, DEPDC1B, DHCR24, DHCR7, DHFR, DHRS9, DHX9, DLGAP5, DNAJC22, EEF1A1, EEF1A2, EHBP1L1, ELF3, EMP2, ERCC6L, FAABTP, FADS2, FAM114A1, FBXO5, FCAMR,
FDPS, FEN1, FGFR2, FGFR3, FGFRL1, FUBP1, FUS, FZD2, FZR1, GAL3ST1, GALNT5, GINS2, GRIK2, GSTP1, GTF2IP1, GTSE1, GUCY1B1, H3P6, HDGF, HES1, HJURP, HMG20B, HMGB1, HMGB2, HMGB3,
HMGCS1, HNRNPA1, HNRNPDL, HNRNPR, HOXA3, HSP90AB1, HSPA1A, HSPA1B, HSPA8, HSPB1, HTRA1, IGFBP3, IGSF3, ILF2, IMPA2, INCENP, INSIG1, KANK2, KIF11, KIF12, KIF18B, KIF20A, KIF22, KIF23, KIF2C,
KIFC1, KLHL14, KNSTRN, KPNA2, LDLR, LHX1, LMNB1, LNP1, LPCAT2, LRRC59, LRRN4, MACROD2, MAGED1, MAP2K6, MAP7D2, MBOAT7, MCM10, MCM3, MCM6, MKI67, MMP13, MORF4L2, MSMO1, MSRB1, MT-ND5,
MUM1, MXD3, MYL9, NASP, NCAPD2, NCAPG, NCAPH, NDC80, NDRG4, NEK2, NME1-NME2, NUSAP1, NXPE3, OAZ2, OPN1SW, OPN3, ORC1, P2RY6, PDZK1, PET100, PGP, PIF1, PIMREG, PLIN3, PLK1,
POU5F1, PRAME, PRC1, PRR11, PRSS23, PSMB2, PSMD1, PSRC1, PTGES, PTMA, PTMS, PTTG1, RAB13, RACGAP1, RBM3, RBMX, RNF145, RP11-156P1.2, RP11-673C5.1, RPS26, RTF1, SACK1D, SAMD11, SAP30, SCD,
SEMA4B, SEPHS1, SKP2, SLC29A4, SLCO2B1, SNAI1, SNRNP70, SORBS1, SPACA6, SPAG5, SPC24, SPC25, SPDL1, SRRT, SRSF2, STAG3L2, STIP1, STMN1, TACC3, TGFBI, TINAG, TIPE1, TMED7-TICAM2, TMEM37, TMEM63C,
TMPO, TNFRSF19, TOP2A, TPX2, TRIM59, TROAP, TTK, TUBA1B, TUBA1C, TUBB, TUBB4B, UBE2C, UBE2E3, UBTF, UGT1A1, UGT1A6, UNG, VANGL1, VAV3, VCP, WDR76, XRCC5, XRCC6, ZBED10P, ZWINT

Study: GSE109870
